Organism: Rattus norvegicus
Source: Enrichr library DrugMatrix
Set type: genes differentially expressed in rat or human cells and tissues after a compound
Resource: https://ntp.niehs.nih.gov/drugmatrix/

Up-regulated or higher (290):
F5, Rpl29, Hrg, Hprt1, Msrb1, Cd14, Selenbp1, Puf60, Naxe, Srm, Sdhb, Prdx1, Manbal, Arl1, Srp68, Eef1b2, Apoa1, Hsd17b2, Ciapin1, Coa5, Stbd1, Sdc2, Cavin3, Bnip3l, Copz2,
Col18a1, Mrps24, Cmbl, Bach1, Cyp1a1, Slc22a18, Cox17, Thnsl2, Akr7a3, Ndufb8, Psmb3, Abhd14b, Hmox1, Mrnip, Iah1, Ostf1, Slc27a2, Sdf2l1, Gnb1, Smad5, Tarbp2, Ipo7, Hcfc1r1, Psmc4, Sparc,
F10, Fkbp11, Psme1, Mvk, Pabir1, Slc22a1, Lgals8, Fgb, Acadvl, Ddx1, Cyp1a2, Reep6, Hsd17b7, Cyp3a18, Sult1e1, Nit1, Ak3, Desi2, Atp6v0b, Creg1, Psma1, Mrps25, Tmem126a, Clic2, Agxt2,
Gda, Myadm, Nqo1, Psma4, Tpsb2, Cpb2, Serpina3m, Ugp2, Mpc1, Gdf15, Mbd3, Slc17a5, C4bpa, Unc5a, Pold4, Vkorc1, Eif3g, Rnf139, Clpp, Cyb5a, Masp2, Swi5, Lamtor1, Higd2a, Hspa8,
Rpl6, Npc2, Abcc6, Slpi, Mrpl16, Commd5, Nr1h4, Baat, RGD1564906, Pgrmc1, Arf5, Timm17a, Amfr, Pts, Tst, Gdf11, Ephx1, Tmt1a, Ube2z, Gstt3, Tmem223, Cyp2a2, Gemin6, Adamtsl4, Bsg,
Comtd1, Rab17, Mrps12, Uox, G6pd, ARD1, Gstp1, Tmem205, Myd88, Nrbp2, Slc10a1, Pcsk6, Dnajc3, Mgat2, Pacsin3, Emc3, Polr2c, G0s2, Mif, Osgin1, Isyna1, Grhpr, Rpl32, Mbl1, Sar1b,
Rnf10, Asgr2, Pxmp2, Afg3l2, Dhrs1, Psmd4, Manba, Ncl-ps1, Ugdh, Serpind1, Baz1b, Folr1, Gcgr, Akr1a1, Lrp1, Ctdsp1, Pbld1, Acp3, Map2k5, Sars1, Abcb6, Usp5, Hand1, Sod2, Acaa1b,
Cyp2c6, Fth1, Aox1, Atp6v1c1, Alb, Slc2a2, Acad8, Psmb10, Hpn, Tnfsf12, Taldo1, Rpl39, Khk, Nipsnap1, Furin, Agl, Psme4, Tmem176a, Abcb11, Prelid1, Clu, Gstt1, Psmb7, Tbca, Ndufs2,
Ldhd, Dus1l, Lamtor4, C5h1orf210, C3, Cox19, Ppp4r3a, Banf1, Akr1d1, Ftcd, Mtarc1, Lsr, Vps29, Usp3, Bckdhb, Serping1, Mat1a, Erp29, Orm1, Klkb1, CES5, Cyp3a23-3a1, Ndufs7, Gsta2, Copb2,
Abcc3, Etfb, Trap1, UGT1A6, Fahd2a, Gc, Fbxw5, Apoa2, Eif3h, Rnd2, Rexo2, Trappc6a, Gstm1, Gsta3, Fmo5, Psmd12, HSD3B, Polr2i, Yrdc, Pnp, Copz1, S100b, Prph, Rdh11, Psmc2, Cd302,
Haao, Pemt, Prkd3, Pigu, Zeb1, Acsl4, Cpn1, Degs1, Adra2b, Jade1, Cpt1a, Cib1, LOC679725, Etf1, Tpt1, Katnbl1, Srrm2, Azgp1, Wdr83os, Retsat, Psmd13, Nudt21, Cmc1, Rbm25l1, Psmd3,
Ugt2b15, Slc7a7, Nedd8, Tor1a, Proc, Herpud1, Stmp1, RGD1309362, Serpina3n, Samm50, Lcn2, Eif2s1, Fkbp1a, Glyatl2

Down-regulated or lower (310):
Aadac Acaa2 Acadl Acadm Acly Acox1 Acox2 Acsl1 Adh1c Adipor2 Adora3 Adtrp Ahcy Akap4 Akr1c14 Alad Alas2 Aldh3a2 Aldh6a1 Ankrd13c Anxa1 Apcs Apoa5 Apoc1 Apoe
Arf4 As3mt Asgr1 Asic3 Tat Atp1b1 Atp2b1 Atp5f1a Atp5f1c Atp5mc3 Atp5pb Atp6ap2 Avpr1a Babam2 Btbd1 Bzw1 C17h6orf62-ps1 C1qa C1qc C2 C4bpb C5l1 C9 Ca3 Calm2
Canx Capn15 Carhsp1 Cbs Ccl6 Cd63 Cd74 Cdc50a Cdo1 Cept1 Cfi Chmp5 Chpt1 Clec4f Clns1a Clpx Cltc Comt Cops9 Cox5a Crem Crot Csrp1 Cxcl12 Cxxc5
Cyp2c11 Cyp2e1 Cyp2f4 Cyp4f6 Cyp7a1 Dapk1 Dcxr Decr1 Dgat2 Dhtkd1 Diaph1 Dpys Dstn Ece1 Egfr Ehhadh Ei24 Eif5 Enpp1 Ephx2 Erlin1 Esd Ethe1 Fabp1 Fads1
Fasn Fbp1 Fcna Fetub Fmo1 G6pc1 Gamt Gbe1 Gck Gckr Ghdc Gjb1 Gk Glod5 Glul Gmfg Gnmt Gnpnat1 Gucy1b2 Hadh Hao2 Havcr1 Hibadh Hmg20b Hmga2
Hmgn1 Hnrnpm Hp Hsd17b6 Hspa5 Hspe1 Ibsp Icam1 Il1rap Immt Insig2 Irf2bpl Isca2 Itih3 Itih4 Itpa Kdelr2 Kynu Lage3 Laptm4b Lcat Ldha Ldhal1 Lipc Lman1
LOC100125365 Lypla1 Lypla2 Macroh2a1 Maob Marchf6 Mdh2 Med1 Mgat3 Mgst1 Mlycd Mpnd Mpst Mrpl15 Mrps23 Mrps35 Mrps7 Mtarc2 Mxd4 Napa Ndufa5 Ndufb10 Nfe2l2 Nfib Nipsnap3a
Nlgn2 Notch2 Nrep Nsdhl Nt5e Oaf P4hb Pacc1 Pah Papss2 Pcbp1 Pck1 Pecr Pfdn5 Pgam1 Pgap6 Pgcka1 Pgk1 Pgrmc2 Phb2 Pigr Plpbp Plpp3 Pnrc1 Pon1
Pon2 Pop5 Popdc2 Ppa1 Ppp1cb Ppp1r3c Prg2 Prodh2 Psma5 Psma6 Psmc1 Pttg1ip Pyroxd2 Qprt Rack1 Rarres2 Rbis Rbp1 Rcbtb2 RGD1561181 RGD1565157 RGD1565889 Rida Rnase4 Rpl10
Rpl12 Rpl23 Rps17 Rps19 Rps6 Rps8 Rpsa S100a9 Sdf4 Sdhd Selenof Selenow Sephs2 Serpina10 Serpina3c Sert1 Shmt2 Sigmar1 Slc16a1 Slc25a20 Slc25a25 Slc34a2 Slc38a2 Slc39a8 Slc6a13
Slco1a1 Slco2b1 Snrnp25 Snrpel1 Snw1 Sod1 Son Spp2 Srd5a1 Srsf11 Ssr2 Stac3 Stt3b Sub1 Suclg1 Sult1a1 SULT1C1 Sult2a1 Sypl1 Tacr1 Tagln2 Tars1 Tbce Tcp1 Tfrc
Timm10 Timm8a1 Tln1 Tm4sf4 Tmcc2 Tmed2 Tmed7 Tmed9 Tmem14c Tmem150a Tmem183a Tmem256 Tmub1 Tram1 Tsc22d1 Tsku Tspan12 Txn1 Tyrobp Uba2 Ube2b Ubl3 Upb1 Uqcrc2 Uqcrh
Urod Vdac2 Vdac3 Vegfa Vmp1 Vps51 Vtn Xpo7 Zfand6 Zfhx4

Set: Phenothiazine-386 mg/kg in Corn Oil-Rat-Liver-5d
